# CPC006 VCAP 24H-arp 101-10.0

Organism: Homo sapiens
Source: Enrichr library LINCS L1000 Chem Pert
Set type: genes differentially expressed after treatment with a drug or compound
Resource: https://clue.io/

Up-regulated or higher (169):
AASS, ABAT, ABCA1, ABCA5, ADCY2, ADCYAP1, ADH5, ADRA2A, AK2, AKT1, ALDH18A1, ALDOB, AMACR, ANK1, ANKRD12, APBB2, APEH, APOE, APPBP2, ARHGAP12, ARID5B, ATN1, AZI2, B3GALT4, BMP3,
BNC2, C11ORF48, C11orf71, C2CD5, CA14, CA4, CACNA1I, CACNG4, CACNG5, CAPRIN1, CASKIN2, CBLL1, CCDC59, CCL25, CCNA2, CCND2, CD40, CD55, CD81, CD93, CDC14A, CDC27, CDC42EP1, CDHR1, CDKN2D,
CEP104, CEP97, CFH, CHRNA9, CLN3, COCH, COL8A2, COX7B, CPD, CRBN, CREBBP, CRTC3, CTF1, CYP2R1, CYP2W1, DCAF10, DENND5B, DGCR11, DHX9, DICER1, DNAH6, DNAH9, DNAJC6, DNMT3L, DPF2,
DTL, DUSP5, DYNC2LI1, EDA, EFCAB11, EIF1AX, EIF3M, EP300, EPAS1, EPOR, EPS8, ERGIC3, ERLIN1, ESR1, FBXO9, GHR, GLP2R, GRID2, GRN, GTF2E2, GTSE1, GUF1, HDAC6, HDC, HDGFL3,
HEMK1, HIGD1B, HIGD2A, HLA-DRA, HNF4G, HOMER2, HSD17B11, HSP90B1, HSPH1, IDH2, ITGB3, ITPR1, JPT2, JUN, KAT7, KHDRBS3, KIF18B, LAP3, LOXL1, MAIP1, MELK, MNAT1, MOG, MVB12B, NEMP1,
NKAPD1, NMT1, NOTCH1, NPBWR2, NPHP4, NPR2, NR2F6, NRG1, PAX4, PCDH1, PGGHG, PKP3, PLCE1, PMPCA, PNLIPRP2, PPARG, PPFIBP1, PRCP, PRKAG2, PRY, PTGDR, PTK2B, PTPRF, RAD50, RBM15B,
RENBP, RRP8, SLC30A10, SORBS3, SOX11, SPAG7, STK10, STX1A, STXBP2, SYK, SYNGR3, TANK, TBC1D1, TMEM258, UTP14A, VIPAS39, WASHC3, XBP1, ZNF586

Down-regulated or lower (53):
ALDOA, DNASE2, SESN1, CMA1, HMGCR, ZNF821, SLF2, CTTN, ANAPC5, COL18A1, GFRA2, GABPB1, SACM1L, B4GALT7, COPB2, GNA11, ZMYM2, UBE3C, PRAMEF11, ZNF862, CIB2, CHMP6, HS3ST1, GMIP, CAPNS1,
DRP2, DENR, LPGAT1, CEACAM3, ATP6V1D, ZNF83, EFCAB14, PRKACA, ALDH9A1, ATXN2L, DPP6, ACOX1, COASY, GGNBP2, FBN2, KRT19P2, PCM1, EXTL1, BAD, AKTIP, NOLC1, DOC2B, LMAN1, DAXX, PTK2,
CLEC1B, DGKA, CSTF1
